# CPC008 PC3 24H-ncgc00229596-01-10.0

Organism: Homo sapiens
Source: Enrichr library LINCS L1000 Chem Pert
Set type: genes differentially expressed after treatment with a drug or compound
Resource: https://clue.io/

Up-regulated or higher (19):
- ADH5 (alcohol dehydrogenase 5 (class III), chi polypeptide)
- AK2 (adenylate kinase 2)
- APEH (acylaminoacyl-peptide hydrolase)
- ASB4 (ankyrin repeat and SOCS box containing 4)
- ASIC2 (acid sensing ion channel subunit 2)
- CAPNS1 (calpain small subunit 1)
- CASP1 (caspase 1)
- CDC14A (cell division cycle 14A)
- CLN5 (CLN5 lysosomal BMP synthase)
- CMPK1 (cytidine/uridine monophosphate kinase 1)
- CPNE3 (copine 3)
- CPS1-IT1 (CPS1 intronic transcript 1)
- DCTN5 (dynactin subunit 5)
- GPR31 (G protein-coupled receptor 31)
- HLF (HLF transcription factor, PAR bZIP family member)
- HLTF (helicase like transcription factor)
- PTK2B (protein tyrosine kinase 2 beta)
- SEC61A2 (SEC61 translocon subunit alpha 2)
- UTP25 (UTP25 small subunit processome component)

Down-regulated or lower (32):
APMAP, DKFZP434A062, TMEM230, ATP6V0A1, KCND3, RPAP1, DYRK1B, ENPP1, USP15, TANK, PGAM1, MTMR7, GPATCH1, DTNA, CDC14B, NOX4, ETS1, DTNB, RBKS, HLA-DRA, HAVCR1, WASHC3, KIR2DS5, MAP2K2, NOC2L,
CCDC86, ITCH, CASKIN2, NCR3, NBR1, MEIS3P1, TBC1D1
